Organism: Homo sapiens
Source: Harmonizome dataset CM4AI KOLF21J CRISPRi Gene Perturbation Atlas
Set type: gene perturbation
Association: gene-gene perturbation associations by differential expression of gene A following perturbation of gene B
Measurement: gene expression by RNA-seq

Increased expression (249):
GNLY, TAS2R1, C19orf67, MYOM3, ALPK2, ARHGEF15, STRA8, THRSP, PTGER2, TDRD9, C9orf152, OLIG3, OR6M1, BSND, NANOS3, TXNDC8, PCDHB1, MBLAC1, HES7, OR2B6, C8orf48, PSMC4, TKTL1, LCN15, UBA7,
NPR3, KRTAP13-4, PSD2, NRGN, NEUROD1, NLRP13, NLRP5, AOC1, ADAM29, TGM2, BTBD16, PCDHGA11, NAA11, IL2RB, DIO3, BMP5, GALR3, SPON2, ABCA4, IL18R1, NR4A2, CNDP1, ALLC, SPMIP9, NECTIN4,
MT4, GBP3, YIPF7, LTB4R2, ACER1, SLC2A2, ADRB3, TTR, GRAP, CCDC198, PLPP4, DRC5, TEKTL1, THSD8, WASL-DT, REELD1, MDFIC2, TERB2, TMEM270, TAFA3, PTGR3, GCSAM, UGT2A1, LOC124900192, NKX2-2,
NRN1, UPK3A, AGTR1, CD93, SPOCK2, DNAJC5B, COLEC10, SCGN, MAGEB3, OLAH, IL16, WNT9B, ARHGAP15, IL1R2, GTSF1, NR0B1, NPFF, KCNT1, GDF10, NPIPB9, IGFL3, NUPR1, NT5DC4, SCNN1B, PDCD1LG2,
DYDC1, CDH17, EDN2, ERICH4, HAMP, VWF, IL17REL, CRHBP, PCDHGB1, GP1BB, QRFP, CCNI2, MORC1, BMX, LCT, GSTT2B, PTGIR, PCDHGB2, IL19, ODF4, ZFP92, C20orf144, KLK7, CPA2, CFAP47,
AKNAD1, SIRPG, FAM177B, TBX1, CALHM1, CHIT1, WFDC9, TBC1D10C, IL21R, CLEC7A, SERPINB3, ESPNL, SYTL4, TECRL, STMND1, PRSS54, ALOX15B, WFDC10A, FZD1, RTN4RL1, WNT10B, SMYD1, KCNC2, PHOSPHO1, CIB3,
CHST5, KCNA7, STRC, KRT13, COL22A1, PARP15, LMX1A, AMER2, SUN3, DOT1L, GAPDHS, CCNJ, PCYOX1L, TLE2, TMEM268, GOLIM4, SOD1, HMGN3, UBL7, PMAIP1, STEAP3, GAB3, NIPAL1, SPSB4, SEC62,
NTSR1, ANGPTL7, PSMA3, CD1D, WSB1, ADAM17, ATXN7L3B, CYS1, RSL24D1, PSENEN, RAB6B, NDUFS1, FAM174A, DISP1, NDUFB10, DYNLT2B, TBCD, GPAM, RPS25, RGPD1, PBDC1, ESRRG, SYN1, FBXO36, IFITM3,
DUSP23, SIVA1, RNF31, SIGIRR, SPART, BACC1, PECR, NR1D1, TSPAN31, CFAP100, CCDC121, CPZ, PALS1, C5orf58, CRHR1, ECEL1, RSL1D1, CEP162, CD302, SYNJ2BP, CRY2, PARVB, ACTB, ZSCAN21, RPS13,
STK26, ADORA2A, C2orf81, MIIP, KDELR2, E2F4, NME1, SENP6, SMIM38, HHAT, IRGQ, USP10, F5, CLDN10, MAGOH, SWI5, SPATC1L, MECP2, KRABD3, CADM4, GRM1, PLSCR4, PDE6D, SEPTIN9

Decreased expression (132):
UBR4 TULP2 NCEH1 SECISBP2L MTNR1A CALHM6 ZNF296 ZDHHC2 WDTC1 RBM10 GAR1 MDGA2 PYCR3 CSAG3 OVCH1 NPIPA7 LCP2 SERTM1 EMCN C2CD2L SHISA3 EIF3CL SLC51B CD8A S100A1
KCNE2 SHISA7 PLAAT2 GOLGA6L7 CNGA4 PRR4 TLR3 CLDN5 CDK5RAP2 PIGZ ANKRD42-DT SLC6A1 BTLA TMEM151A HCRTR1 AIFM3 GADL1 H4C16 PRH2 CNPPD1 FOXP2 RIPPLY2 TCEA3 DCLK3 VSTM1
GABRR2 LCN2 RIIAD1 NALF2 SPRYD3 PGGHG BANK1 COL4A4 B3GNT4 SPTLC3 SGCZ METTL15 SERF1A MINAR1 MAP3K6 GMPR2 CEBPB LAD1 INF2 PMM2 RIOK2 ANKRD27 STK32C DAXX RASGEF1C
DNAJB1 GABRG3 AHI1 MYCBP ALKAL1 CYP3A7 ADGRD1 PADI2 CBR3 BRINP3 RRP8 HSBP1L1 SIAH1 USF2 ZNF346 SHMT2 SND1 KLHL11 C11orf42 LBH HNRNPA1L2 CCDC88B AQP5 FRMD4B TMEM108
PTPRK NUP214 IPO11 CEP290 RORA XRCC2 EIF4A2 HNRNPUL1 ATAD3C CHD3 NBPF10 TEKTIP1 CA1 ZMYND12 SMIM10L2B MARF1 POMP TROAP ZFAND2B KPNA6 CLSTN2 NBPF15 PPFIA2 FBXO44 LHFPL4
SLC38A9 CPNE5 SMAD7 SAMD12 OMG QSER1 TGS1

Gene set: LIF
leukemia inhibitory factor. The protein encoded by this gene is a pleiotropic cytokine with roles in several different systems. It is involved in the induction of hematopoietic differentiation in normal and myeloid leukemia cells, induction of neuronal cell differentiation, regulator of mesenchymal to epithelial conversion during kidney development, and may also have a role in immune tolerance at the maternal-fetal interface. Alternatively spliced transcript variants encoding multiple isoforms have been observed for this gene. [provided by RefSeq, Mar 2012] (NCBI Entrez Gene Database, 3976)
